Organism: Homo sapiens
Source: Enrichr library LINCS L1000 Chem Pert
Set type: genes differentially expressed after treatment with a drug or compound
Resource: https://clue.io/

Up-regulated or higher (64):
- PCM1 (pericentriolar material 1)
- H3C10 (H3 clustered histone 10)
- ETV5 (ETS variant transcription factor 5)
- CCN2 (cellular communication network factor 2)
- JARID2 (jumonji and AT-rich interaction domain containing 2)
- SLC31A2 (solute carrier family 31 member 2)
- SLC39A8 (solute carrier family 39 member 8)
- CLIC5 (CLIC family member 5)
- COL9A3 (collagen type IX alpha 3 chain)
- RCBTB2 (RCC1 and BTB domain containing protein 2)
- PFKFB3 (6-phosphofructo-2-kinase/fructose-2,6-biphosphatase 3)
- FYN (FYN proto-oncogene, Src family tyrosine kinase)
- FGFR3 (fibroblast growth factor receptor 3)
- FZD7 (frizzled class receptor 7)
- PTCH1 (patched 1)
- SGK1 (serum/glucocorticoid regulated kinase 1)
- TUBB6 (tubulin beta 6 class V)
- ITGA6 (integrin subunit alpha 6)
- EDNRB (endothelin receptor type B)
- HEPH (hephaestin)
- H2BC12 (H2B clustered histone 12)
- CNOT4 (CCR4-NOT transcription complex subunit 4)
- CDKN1A (cyclin dependent kinase inhibitor 1A)
- MGLL (monoglyceride lipase)
- H2BC21 (H2B clustered histone 21)
- H2AC6 (H2A clustered histone 6)
- GPR137B (G protein-coupled receptor 137B)
- H2BC8 (H2B clustered histone 8)
- ZNF586 (zinc finger protein 586)
- MT1F (metallothionein 1F)
- SRGN (serglycin)
- DNAJC6 (DnaJ heat shock protein family (Hsp40) member C6)
- HIP1R (huntingtin interacting protein 1 related)
- NRGN (neurogranin)
- TPST2 (tyrosylprotein sulfotransferase 2)
- NR4A3 (nuclear receptor subfamily 4 group A member 3)
- BAMBI (BMP and activin membrane bound inhibitor)
- CACNA2D2 (calcium voltage-gated channel auxiliary subunit alpha2delta 2)
- NELL2 (neural EGFL like 2)
- PCDH9 (protocadherin 9)
- IER5 (immediate early response 5)
- MAGEA3 (MAGE family member A3)
- HSPA2 (heat shock protein family A (Hsp70) member 2)
- SNHG14 (small nucleolar RNA host gene 14)
- SEPTIN6 (septin 6)
- OSBPL3 (oxysterol binding protein like 3)
- NLGN4X (neuroligin 4 X-linked)
- CADM1 (cell adhesion molecule 1)
- MT1M (metallothionein 1M)
- TNIK (TRAF2 and NCK interacting kinase)
- LRRN3 (leucine rich repeat neuronal 3)
- TAC1 (tachykinin precursor 1)
- KPNA2 (karyopherin subunit alpha 2)
- NLRP2 (NLR family pyrin domain containing 2)
- TUBB2B (tubulin beta 2B class IIb)
- MMP1 (matrix metallopeptidase 1)
- DAPK1 (death associated protein kinase 1)
- HSPA6 (heat shock protein family A (Hsp70) member 6)
- NR4A1 (nuclear receptor subfamily 4 group A member 1)
- LEFTY1 (left-right determination factor 1)
- H1-2 (H1.2 linker histone, cluster member)
- PPP1R10 (protein phosphatase 1 regulatory subunit 10)
- MAGEA6 (MAGE family member A6)
- OLFM1 (olfactomedin 1)

Down-regulated or lower (79):
ABLIM1 ACSL5 AKR1C1 AKR1C2 AKR1C3 ALCAM ALDH1A3 AMIGO2 ATF1 C1S C3 CCL20 CDC45 CDKN2A CKLF CNN3 COL4A2 CP CRLF1 CYB5A ELOVL6 EMG1 GLIPR1 GSTT1 HLF
HOPX HPGD IFIT5 IFITM3 IGFBP3 IGFBP5 IL1B INHBB KRT18 KYNU LGALS3BP LIPA LPP MCM3 MLLT11 MLPH MOCOS MXI1 MYC NIBAN1 NNT NREP NUPR1 PIP PLAAT4
PLAC8 PLN PPARG PPP1CB PRKCH PSMB8 PTGS2 RAB25 RAD51C S100A2 S100A4 SCD SEL1L3 SERPINB2 SLC39A6 SLC47A1 SORBS2 SORBS3 SOX4 SPDEF SRSF7 STEAP1 TF TFAP2B TGFBI
TM4SF1 TSEN2 YBX3 ZDHHC6

Gene list: LJP006 PC3 24H-BI-2536-1.11
